BRD-K23984367_sorafenib_HS578T_3_h_3.33_um
Homo sapiens, Harmonizome dataset LINCS L1000 CMAP Signatures of Differentially Expressed Genes for Small Molecules

Set type: small molecule perturbation
Association: gene-small molecule associations by differential expression of gene following small molecule perturbation
Measurement: gene expression by L1000 assay

Increased expression (82):
- SRC (SRC proto-oncogene, non-receptor tyrosine kinase)
- PLEK (pleckstrin)
- MTCL1 (microtubule crosslinking factor 1)
- DMD (dystrophin)
- JCHAIN (joining chain of multimeric IgA and IgM)
- NKG7 (natural killer cell granule protein 7)
- ELAPOR1 (endosome-lysosome associated apoptosis and autophagy regulator 1)
- AGR2 (anterior gradient 2, protein disulphide isomerase family member)
- ASCL1 (achaete-scute family bHLH transcription factor 1)
- 1060P11.3
- COL11A1 (collagen type XI alpha 1 chain)
- PRF1 (perforin 1)
- CEBPA (CCAAT enhancer binding protein alpha)
- BRCA1 (BRCA1 DNA repair associated)
- BTK (Bruton tyrosine kinase)
- HNRNPL (heterogeneous nuclear ribonucleoprotein L)
- EIF1AY (eukaryotic translation initiation factor 1A Y-linked)
- KYNU (kynureninase)
- IRF4 (interferon regulatory factor 4)
- FHL1 (four and a half LIM domains 1)
- SORD (sorbitol dehydrogenase)
- PIK3R1 (phosphoinositide-3-kinase regulatory subunit 1)
- IKZF1 (IKAROS family zinc finger 1)
- IRAG2 (inositol 1,4,5-triphosphate receptor associated 2)
- ALCAM (activated leukocyte cell adhesion molecule)
- TTC39A (tetratricopeptide repeat domain 39A)
- MFAP3L (microfibril associated protein 3 like)
- TMT1A (thiol methyltransferase 1A)
- CCL19 (C-C motif chemokine ligand 19)
- BCL2A1 (BCL2 related protein A1)
- TFF3 (trefoil factor 3)
- TFF1 (trefoil factor 1)
- TESC (tescalcin)
- LTBP1 (latent transforming growth factor beta binding protein 1)
- TATDN2 (TatD DNase domain containing 2)
- ANO1 (anoctamin 1)
- EGR1 (early growth response 1)
- GHR (growth hormone receptor)
- ADH1B (alcohol dehydrogenase 1B (class I), beta polypeptide)
- PIP5K1B (phosphatidylinositol-4-phosphate 5-kinase type 1 beta)
- HMGCS2 (3-hydroxy-3-methylglutaryl-CoA synthase 2)
- CASP2 (caspase 2)
- CCR7 (C-C motif chemokine receptor 7)
- TCN1 (transcobalamin 1)
- SEL1L3 (SEL1L family member 3)
- LY75 (lymphocyte antigen 75)
- TSPAN8 (tetraspanin 8)
- DDX17 (DEAD-box helicase 17)
- PAX5 (paired box 5)
- PAK6 (p21 (RAC1) activated kinase 6)
- SLC35A3 (solute carrier family 35 member A3)
- HBB (hemoglobin subunit beta)
- CA12 (carbonic anhydrase 12)
- CLU (clusterin)
- SRSF6 (serine and arginine rich splicing factor 6)
- GATM (glycine amidinotransferase)
- C7 (complement C7)
- TNFSF4 (TNF superfamily member 4)
- HAL (histidine ammonia-lyase)
- TSPAN13 (tetraspanin 13)
- PTPN6 (protein tyrosine phosphatase non-receptor type 6)
- ERAP2 (endoplasmic reticulum aminopeptidase 2)
- LTF (lactotransferrin)
- VAV3 (vav guanine nucleotide exchange factor 3)
- SCRG1 (stimulator of chondrogenesis 1)
- RCAN1 (regulator of calcineurin 1)
- DDX3Y (DEAD-box helicase 3 Y-linked)
- IGKC (immunoglobulin kappa constant)
- SORBS1 (sorbin and SH3 domain containing 1)
- NRN1 (neuritin 1)
- PLAC8 (placenta associated 8)
- IGFBP5 (insulin like growth factor binding protein 5)
- GZMK (granzyme K)
- CFD (complement factor D)
- ARG1 (arginase 1)
- SELL (selectin L)
- KDM5D (lysine demethylase 5D)
- ADA (adenosine deaminase)
- RUNX3 (RUNX family transcription factor 3)
- KIT (KIT proto-oncogene, receptor tyrosine kinase)
- GMDS (GDP-mannose 4,6-dehydratase)
- SORL1 (sortilin related receptor 1)

Decreased expression (53):
- ACAT2 (acetyl-CoA acetyltransferase 2)
- ALDH7A1 (aldehyde dehydrogenase 7 family member A1)
- APP (amyloid beta precursor protein)
- ARPP19 (cAMP regulated phosphoprotein 19)
- ATP1B1 (ATPase Na+/K+ transporting subunit beta 1)
- BHLHE41 (basic helix-loop-helix family member e41)
- CAST (calpastatin)
- CAVIN1 (caveolae associated protein 1)
- CLIC5 (CLIC family member 5)
- CNDP2 (carnosine dipeptidase 2)
- CRABP2 (cellular retinoic acid binding protein 2)
- CTNND1 (catenin delta 1)
- CXADR (CXADR cell adhesion molecule)
- DDX3X (DEAD-box helicase 3 X-linked)
- DHCR24 (24-dehydrocholesterol reductase)
- DOCK4 (dedicator of cytokinesis 4)
- EIF1AX (eukaryotic translation initiation factor 1A X-linked)
- EMP1 (epithelial membrane protein 1)
- EMX2 (empty spiracles homeobox 2)
- FBXO21 (F-box protein 21)
- FN1 (fibronectin 1)
- FRMD4B (FERM domain containing 4B)
- GOLT1B (golgi transport 1B)
- GTPBP8 (GTP binding protein 8)
- H2AC25 (H2A clustered histone 25)
- H4C3 (H4 clustered histone 3)
- ITFG1 (integrin alpha FG-GAP repeat containing 1)
- JUND (JunD proto-oncogene, AP-1 transcription factor subunit)
- KRT14 (keratin 14)
- LDLR (low density lipoprotein receptor)
- LPAR6 (lysophosphatidic acid receptor 6)
- LSM5 (LSM5 homolog, U6 small nuclear RNA and mRNA degradation associated)
- MAFF (MAF bZIP transcription factor F)
- MAP7 (microtubule associated protein 7)
- MRPS16 (mitochondrial ribosomal protein S16)
- MSLN (mesothelin)
- PEG10 (paternally expressed 10)
- PELI1 (pellino E3 ubiquitin protein ligase 1)
- RAB38 (RAB38, member RAS oncogene family)
- RGCC (regulator of cell cycle)
- SASH1 (SAM and SH3 domain containing 1)
- SEPTIN10 (septin 10)
- SGK1 (serum/glucocorticoid regulated kinase 1)
- SMC1A (structural maintenance of chromosomes 1A)
- TM4SF1 (transmembrane 4 L six family member 1)
- TRIM29 (tripartite motif containing 29)
- TULP3 (TUB like protein 3)
- UPP1 (uridine phosphorylase 1)
- VAT1 (vesicle amine transport 1)
- XIST (X inactive specific transcript)
- YBX3 (Y-box binding protein 3)
- ZDHHC6 (zDHHC palmitoyltransferase 6)
- ZNF331 (zinc finger protein 331)
